Organism: Homo sapiens
Source: Harmonizome dataset Tahoe Therapeutics Tahoe 100M Perturbation Atlas
Set type: drug perturbation
Association: gene-drug perturbation associations by differential expression of gene following drug perturbation
Measurement: gene expression by RNA-seq

Increased expression (100):
- HSP90B1 (heat shock protein 90 beta family member 1)
- P4HA1 (prolyl 4-hydroxylase subunit alpha 1)
- PDIA3 (protein disulfide isomerase family A member 3)
- MBNL2 (muscleblind like splicing regulator 2)
- GOLGA4 (golgin A4)
- PTEN (phosphatase and tensin homolog)
- TOP2A (DNA topoisomerase II alpha)
- SREBF2 (sterol regulatory element binding transcription factor 2)
- UBR2 (ubiquitin protein ligase E3 component n-recognin 2)
- P4HB (prolyl 4-hydroxylase subunit beta)
- RNF149 (ring finger protein 149)
- PTBP3 (polypyrimidine tract binding protein 3)
- BCLAF1 (BCL2 associated transcription factor 1)
- FHIP1A (FHF complex subunit HOOK interacting protein 1A)
- STARD4 (StAR related lipid transfer domain containing 4)
- RHOBTB3 (Rho related BTB domain containing 3)
- AKAP9 (A-kinase anchoring protein 9)
- TXNIP (thioredoxin interacting protein)
- GFPT1 (glutamine--fructose-6-phosphate transaminase 1)
- RNF43 (ring finger protein 43)
- NRIP1 (nuclear receptor interacting protein 1)
- GBE1 (1,4-alpha-glucan branching enzyme 1)
- TMF1 (TATA element modulatory factor 1)
- MKI67 (marker of proliferation Ki-67)
- COG6 (component of oligomeric golgi complex 6)
- TMEM39A (transmembrane protein 39A)
- RBCK1 (RANBP2-type and C3HC4-type zinc finger containing 1)
- RAB1A (RAB1A, member RAS oncogene family)
- ACBD3 (acyl-CoA binding domain containing 3)
- MCTP2 (multiple C2 and transmembrane domain containing 2)
- DIAPH3 (diaphanous related formin 3)
- BHLHE40 (basic helix-loop-helix family member e40)
- VEGFA (vascular endothelial growth factor A)
- FNDC3A (fibronectin type III domain containing 3A)
- TSC22D2 (TSC22 domain family member 2)
- RPL21 (ribosomal protein L21)
- CENPF (centromere protein F)
- SRP54 (signal recognition particle 54)
- MGAT5 (alpha-1,6-mannosylglycoprotein 6-beta-N-acetylglucosaminyltransferase)
- KCNK1 (potassium two pore domain channel subfamily K member 1)
- GRAMD2B (GRAM domain containing 2B)
- RNF145 (ring finger protein 145)
- ESYT2 (extended synaptotagmin 2)
- PIK3C2A (phosphatidylinositol-4-phosphate 3-kinase catalytic subunit type 2 alpha)
- FNIP1 (folliculin interacting protein 1)
- SEC24D (SEC24 homolog D, COPII component)
- NUCB2 (nucleobindin 2)
- KMT2C (lysine methyltransferase 2C)
- SBF2 (SET binding factor 2)
- YEATS2 (YEATS domain containing 2)
- EPB41 (erythrocyte membrane protein band 4.1)
- ARRDC3 (arrestin domain containing 3)
- SAMD4A (sterile alpha motif domain containing 4A)
- KMT2E (lysine methyltransferase 2E (inactive))
- RBM26 (RNA binding motif protein 26)
- TMEM263 (transmembrane protein 263)
- GPBP1L1 (GC-rich promoter binding protein 1 like 1)
- PHC3 (polyhomeotic homolog 3)
- USP3 (ubiquitin specific peptidase 3)
- DYNC2I1 (dynein 2 intermediate chain 1)
- RARS1 (arginyl-tRNA synthetase 1)
- GOLGA2 (golgin A2)
- USPL1 (ubiquitin specific peptidase like 1)
- TMEM165 (transmembrane protein 165)
- SUCO (SUN domain containing ossification factor)
- PDK3 (pyruvate dehydrogenase kinase 3)
- COPB1 (coat protein complex I subunit beta 1)
- TENT2 (terminal nucleotidyltransferase 2)
- LYSMD3 (LysM domain containing 3)
- RPS6 (ribosomal protein S6)
- MINDY2 (MINDY lysine 48 deubiquitinase 2)
- ESRP1 (epithelial splicing regulatory protein 1)
- RAB6A (RAB6A, member RAS oncogene family)
- GALNT3 (polypeptide N-acetylgalactosaminyltransferase 3)
- KCTD3 (potassium channel tetramerization domain containing 3)
- TNRC6A (trinucleotide repeat containing adaptor 6A)
- USP47 (ubiquitin specific peptidase 47)
- KLHL24 (kelch like family member 24)
- RAD54B (RAD54 homolog B)
- CHD9 (chromodomain helicase DNA binding protein 9)
- ATP2C2 (ATPase secretory pathway Ca2+ transporting 2)
- SEC22A (SEC22 homolog A, vesicle trafficking protein)
- SRRM1 (serine and arginine repetitive matrix 1)
- SPICE1 (spindle and centriole associated protein 1)
- ABCA5 (ATP binding cassette subfamily A member 5)
- FAM114A1 (family with sequence similarity 114 member A1)
- SPRED2 (sprouty related EVH1 domain containing 2)
- ATP11B (ATPase phospholipid transporting 11B (putative))
- CREB3L2 (cAMP responsive element binding protein 3 like 2)
- RASSF6 (Ras association domain family member 6)
- KANSL1 (KAT8 regulatory NSL complex subunit 1)
- ASPM (assembly factor for spindle microtubules)
- PDE8A (phosphodiesterase 8A)
- TMEM87A (transmembrane protein 87A)
- MON2 (MON2 regulator of endosome-to-Golgi trafficking)
- LUC7L3 (LUC7 like 3 pre-mRNA splicing factor)
- PER2 (period circadian regulator 2)
- RBPJ (recombination signal binding protein for immunoglobulin kappa J region)
- ARID4B (AT-rich interaction domain 4B)
- SFXN1 (sideroflexin 1)

Decreased expression (100):
- RNF213 (ring finger protein 213)
- EPSTI1 (epithelial stromal interaction 1)
- ANXA2 (annexin A2)
- INTS6 (integrator complex subunit 6)
- STAT1 (signal transducer and activator of transcription 1)
- LMO7 (LIM domain 7)
- TPT1 (tumor protein, translationally-controlled 1)
- VCL (vinculin)
- PARP14 (poly(ADP-ribose) polymerase family member 14)
- CYP3A5 (cytochrome P450 family 3 subfamily A member 5)
- DNAJC15 (DnaJ heat shock protein family (Hsp40) member C15)
- SP100 (SP100 nuclear body protein)
- RIGI (RNA sensor RIG-I)
- STS (steroid sulfatase)
- MX1 (MX dynamin like GTPase 1)
- GMDS (GDP-mannose 4,6-dehydratase)
- LCN2 (lipocalin 2)
- HLA-B (major histocompatibility complex, class I, B)
- MX2 (MX dynamin like GTPase 2)
- HCN1 (hyperpolarization activated cyclic nucleotide gated potassium channel 1)
- EGR1 (early growth response 1)
- EXT1 (exostosin glycosyltransferase 1)
- C6orf132 (chromosome 6 open reading frame 132)
- PKM (pyruvate kinase M1/2)
- PLSCR2 (phospholipid scramblase 2)
- XAF1 (XIAP associated factor 1)
- PLSCR1 (phospholipid scramblase 1)
- LPP (LIM domain containing preferred translocation partner in lipoma)
- AREG (amphiregulin)
- GCLC (glutamate-cysteine ligase catalytic subunit)
- ZSWIM6 (zinc finger SWIM-type containing 6)
- CHST11 (carbohydrate sulfotransferase 11)
- IFI6 (interferon alpha inducible protein 6)
- ANKRD10 (ankyrin repeat domain 10)
- TJP1 (tight junction protein 1)
- IFIT3 (interferon induced protein with tetratricopeptide repeats 3)
- RSAD2 (radical S-adenosyl methionine domain containing 2)
- DDX60 (DExD/H-box helicase 60)
- PERP (p53 apoptosis effector related to PMP22)
- EZR (ezrin)
- MYO1E (myosin IE)
- B2M (beta-2-microglobulin)
- TSHZ2 (teashirt zinc finger homeobox 2)
- RAB7A (RAB7A, member RAS oncogene family)
- AKAP13 (A-kinase anchoring protein 13)
- ARHGAP26 (Rho GTPase activating protein 26)
- GAPDH (glyceraldehyde-3-phosphate dehydrogenase)
- SPTBN1 (spectrin beta, non-erythrocytic 1)
- CTNNA1 (catenin alpha 1)
- SYNE2 (spectrin repeat containing nuclear envelope protein 2)
- PRKCA (protein kinase C alpha)
- YWHAZ (tyrosine 3-monooxygenase/tryptophan 5-monooxygenase activation protein zeta)
- TM4SF1 (transmembrane 4 L six family member 1)
- TSC22D1 (TSC22 domain family member 1)
- LYZ (lysozyme)
- NFAT5 (nuclear factor of activated T cells 5)
- SQSTM1 (sequestosome 1)
- ASPH (aspartate beta-hydroxylase)
- SMAD3 (SMAD family member 3)
- MUC20 (mucin 20, cell surface associated)
- DDX60L (DExD/H-box 60 like)
- EFNB2 (ephrin B2)
- EIF2AK2 (eukaryotic translation initiation factor 2 alpha kinase 2)
- NCOA7 (nuclear receptor coactivator 7)
- PHF3 (PHD finger protein 3)
- NCKAP5 (NCK associated protein 5)
- TRIO (trio Rho guanine nucleotide exchange factor)
- ACTG1 (actin gamma 1)
- RABGAP1L (RAB GTPase activating protein 1 like)
- KLF5 (KLF transcription factor 5)
- CATSPERB (catsper channel auxiliary subunit beta)
- EPS8 (EGFR pathway substrate 8, signaling adaptor)
- SAMD12 (sterile alpha motif domain containing 12)
- BTBD9 (BTB domain containing 9)
- LRCH1 (leucine rich repeats and calponin homology domain containing 1)
- RAD51B (RAD51 paralog B)
- N4BP2L2 (NEDD4 binding protein 2 like 2)
- TNFRSF21 (TNF receptor superfamily member 21)
- ACTN4 (actinin alpha 4)
- TM4SF19 (transmembrane 4 L six family member 19)
- MAP7 (microtubule associated protein 7)
- MCL1 (MCL1 apoptosis regulator, BCL2 family member)
- LAMA4 (laminin subunit alpha 4)
- PGK1 (phosphoglycerate kinase 1)
- DDX5 (DEAD-box helicase 5)
- ERN1 (endoplasmic reticulum to nucleus signaling 1)
- JUN (Jun proto-oncogene, AP-1 transcription factor subunit)
- OAS2 (2'-5'-oligoadenylate synthetase 2)
- TMSB10 (thymosin beta 10)
- TMC5 (transmembrane channel like 5)
- GULP1 (GULP PTB domain containing engulfment adaptor 1)
- ERBIN (erbb2 interacting protein)
- HLA-E (major histocompatibility complex, class I, E)
- STK24 (serine/threonine kinase 24)
- MAP3K5 (mitogen-activated protein kinase kinase kinase 5)
- OAS3 (2'-5'-oligoadenylate synthetase 3)
- ETV6 (ETS variant transcription factor 6)
- ITGA6 (integrin subunit alpha 6)
- SDC4 (syndecan 4)
- IGF1R (insulin like growth factor 1 receptor)

Gene list: Proglumide_COLO 205
Proglumide perturbation in COLO 205 cell line (Tahoe Therapeutics)
